# etodolac-1407

Organism: Homo sapiens
Source: Harmonizome dataset CMAP Signatures of Differentially Expressed Genes for Small Molecules
Set type: small molecule perturbation
Association: gene-small molecule associations by differential expression of gene following small molecule perturbation
Measurement: gene expression by microarray

Increased expression (98):
ACOT11, ACTR5, ANAPC5, ANKZF1, ANXA6, ARIH2, ARRB2, ATF2, ATP2C1, BSCL2, CFDP1, CHERP, CLK1, DDAH2, DENND2D, DHX34, DNMT3B, DYRK2, EHD1, ENPP2, FECH, FJX1, FOSL1, FOXJ3, GCAT,
GMIP, GNA12, GNB1L, GRK3, H1-5, HEATR1, HIC2, HIRA, IGKC, IKBKE, IRF2BP1, KLK1, LDB1, LDHC, LUC7L2, MDC1, MINDY1, MYL10, NACA, NAP1L1, NPM3, NR2F6, NSDHL, NUDT1, NXF3,
PAK4, PCSK6, PPP1R10, PPP1R16B, PRDM2, PRY, PTAFR, PTDSS2, PTMA, RAB35, RAD17, RBM3, RCBTB2, RHOT2, RPS11, RPS14P3, SEC31B, SERBP1, SFTPC, SHFL, SLC19A1, SLC39A1, SLC6A3, SMARCAL1, SMARCD2,
SMYD5, SOS1, SPTBN1, SUGP1, TBC1D13, TCP11L1, TGFB3, TK2, TMEM70, TOM1, TPI1, TRADD, TWF1, VAC14, VCAN, VDR, WDR44, XPNPEP3, YKT6, ZC3H12A, ZFP36L2, ZNF432, ZSWIM8

Decreased expression (99):
- RWDD3 (RWD domain containing 3)
- RPL39L (ribosomal protein L39 like)
- ZNF606 (zinc finger protein 606)
- GUSBP3 (GUSB pseudogene 3)
- BAP1 (BRCA1 associated deubiquitinase 1)
- TYW2 (tRNA wybutosine-synthesizing protein 2)
- MYO5C (myosin VC)
- SLC10A1 (solute carrier family 10 member 1)
- CDCA3 (cell division cycle associated 3)
- TSPAN32 (tetraspanin 32)
- TMEM183A (transmembrane protein 183A)
- FN3KRP (fructosamine 3 kinase related protein)
- ADAM15 (ADAM metallopeptidase domain 15)
- FAAP24 (FA core complex associated protein 24)
- CENPE (centromere protein E)
- DCLRE1B (DNA cross-link repair 1B)
- VPS54 (VPS54 subunit of GARP complex)
- C11orf68 (chromosome 11 open reading frame 68)
- IGKV1D-13 (immunoglobulin kappa variable 1D-13)
- AP5S1 (adaptor related protein complex 5 subunit sigma 1)
- DDIT3 (DNA damage inducible transcript 3)
- KRT38 (keratin 38)
- TMBIM4 (transmembrane BAX inhibitor motif containing 4)
- PPP1R14D (protein phosphatase 1 regulatory inhibitor subunit 14D)
- BCORL1 (BCL6 corepressor like 1)
- KLRG1 (killer cell lectin like receptor G1)
- KDELR1 (KDEL endoplasmic reticulum protein retention receptor 1)
- TRMT2B (tRNA methyltransferase 2B)
- CHRNB2 (cholinergic receptor nicotinic beta 2 subunit)
- GJD2 (gap junction protein delta 2)
- COPZ1 (coat protein complex I subunit zeta 1)
- GPN3 (GPN-loop GTPase 3)
- KCNS1 (potassium voltage-gated channel modifier subfamily S member 1)
- SMU1 (SMU1 DNA replication regulator and spliceosomal factor)
- SERPINB10 (serpin family B member 10)
- F13A1 (coagulation factor XIII A chain)
- UBE2NL (ubiquitin conjugating enzyme E2 N like (gene/pseudogene))
- BSG (basigin (Ok blood group))
- COMMD10 (COMM domain containing 10)
- NFRKB (nuclear factor related to kappaB binding protein)
- KCTD20 (potassium channel tetramerization domain containing 20)
- MTHFS (methenyltetrahydrofolate synthetase)
- DOLK (dolichol kinase)
- DSN1 (DSN1 component of MIS12 kinetochore complex)
- TMEM184C (transmembrane protein 184C)
- RNASEL (ribonuclease L)
- KLF13 (KLF transcription factor 13)
- SCML2 (Scm polycomb group protein like 2)
- TBL1XR1 (TBL1X/Y related 1)
- STIM1 (stromal interaction molecule 1)
- ANKRD11 (ankyrin repeat domain 11)
- CORO2A (coronin 2A)
- CPOX (coproporphyrinogen oxidase)
- GSTCD (glutathione S-transferase C-terminal domain containing)
- STYXL1 (serine/threonine/tyrosine interacting like 1)
- POTEKP (POTE ankyrin domain family member K, pseudogene)
- RSL24D1 (ribosomal L24 domain containing 1)
- ADM (adrenomedullin)
- PTPN4 (protein tyrosine phosphatase non-receptor type 4)
- KRI1 (KRI1 homolog)
- MOB3B (MOB kinase activator 3B)
- CHRNA2 (cholinergic receptor nicotinic alpha 2 subunit)
- GALNT6 (polypeptide N-acetylgalactosaminyltransferase 6)
- KCNMB1 (potassium calcium-activated channel subfamily M regulatory beta subunit 1)
- RPS4Y1 (ribosomal protein S4 Y-linked 1)
- ALKBH1 (alkB homolog 1, histone H2A dioxygenase)
- CER1 (cerberus 1, DAN family BMP antagonist)
- PARP16 (poly(ADP-ribose) polymerase family member 16)
- MAPK3 (mitogen-activated protein kinase 3)
- ZNF175 (zinc finger protein 175)
- YIPF5 (Yip1 domain family member 5)
- INF2 (inverted formin 2)
- ABHD3 (abhydrolase domain containing 3, phospholipase)
- LMAN1 (lectin, mannose binding 1)
- AP1G1 (adaptor related protein complex 1 subunit gamma 1)
- XRCC2 (X-ray repair cross complementing 2)
- NOCT (nocturnin)
- TOPORS (TOP1 binding arginine/serine rich protein, E3 ubiquitin ligase)
- BCL7C (BAF chromatin remodeling complex subunit BCL7C)
- SLC25A40 (solute carrier family 25 member 40)
- GALNT11 (polypeptide N-acetylgalactosaminyltransferase 11)
- MBD5 (methyl-CpG binding domain protein 5)
- SENP2 (SUMO specific peptidase 2)
- EIF2S3 (eukaryotic translation initiation factor 2 subunit gamma)
- KMT5A (lysine methyltransferase 5A)
- EXOC5 (exocyst complex component 5)
- TPRA1 (transmembrane protein adipocyte associated 1)
- TFEC (transcription factor EC)
- TGIF1 (TGFB induced factor homeobox 1)
- ASB6 (ankyrin repeat and SOCS box containing 6)
- GMPPB (GDP-mannose pyrophosphorylase B)
- QPRT (quinolinate phosphoribosyltransferase)
- PLEKHA2 (pleckstrin homology domain containing A2)
- OCEL1 (occludin/ELL domain containing 1)
- CYB5R3 (cytochrome b5 reductase 3)
- RNF144A (ring finger protein 144A)
- GMCL1 (germ cell-less 1, spermatogenesis associated)
- MT1HL1 (metallothionein 1H like 1)
- VILL (villin like)
